felodipine-5294
Homo sapiens, Harmonizome dataset CMAP Signatures of Differentially Expressed Genes for Small Molecules

Set type: small molecule perturbation
Association: gene-small molecule associations by differential expression of gene following small molecule perturbation
Measurement: gene expression by microarray

Increased expression (98):
- AAGAB (alpha and gamma adaptin binding protein)
- ACTN1 (actinin alpha 1)
- ALDH4A1 (aldehyde dehydrogenase 4 family member A1)
- ARHGAP33 (Rho GTPase activating protein 33)
- ARHGDIA (Rho GDP dissociation inhibitor alpha)
- ATF3 (activating transcription factor 3)
- BBS9 (Bardet-Biedl syndrome 9)
- CABIN1 (calcineurin binding protein 1)
- CAVIN1 (caveolae associated protein 1)
- CCNT2 (cyclin T2)
- CD44 (CD44 molecule (IN blood group))
- CHAC1 (ChaC glutathione specific gamma-glutamylcyclotransferase 1)
- CIC (capicua transcriptional repressor)
- COA1 (cytochrome c oxidase assembly factor 1)
- CUL9 (cullin 9)
- DDIT3 (DNA damage inducible transcript 3)
- DDIT4 (DNA damage inducible transcript 4)
- DMC1 (DNA meiotic recombinase 1)
- DNAJB9 (DnaJ heat shock protein family (Hsp40) member B9)
- DUSP1 (dual specificity phosphatase 1)
- DUSP8 (dual specificity phosphatase 8)
- EFNA1 (ephrin A1)
- EGR1 (early growth response 1)
- ERN2 (endoplasmic reticulum to nucleus signaling 2)
- FBXO22 (F-box protein 22)
- FCHO1 (FCH and mu domain containing endocytic adaptor 1)
- GADD45A (growth arrest and DNA damage inducible alpha)
- GIT2 (GIT ArfGAP 2)
- GNB1L (G protein subunit beta 1 like)
- GPR87 (G protein-coupled receptor 87)
- H3C2 (H3 clustered histone 2)
- HERC5 (HECT and RLD domain containing E3 ubiquitin protein ligase 5)
- HMOX1 (heme oxygenase 1)
- IER2 (immediate early response 2)
- IFIT1 (interferon induced protein with tetratricopeptide repeats 1)
- IFIT2 (interferon induced protein with tetratricopeptide repeats 2)
- IRF1 (interferon regulatory factor 1)
- ISG20 (interferon stimulated exonuclease gene 20)
- JUN (Jun proto-oncogene, AP-1 transcription factor subunit)
- KCNG1 (potassium voltage-gated channel modifier subfamily G member 1)
- KITLG (KIT ligand)
- KLF10 (KLF transcription factor 10)
- KLF6 (KLF transcription factor 6)
- KLHL25 (kelch like family member 25)
- KMT5A (lysine methyltransferase 5A)
- KRT17 (keratin 17)
- LAMP1 (lysosome associated membrane protein 1)
- LIF (LIF interleukin 6 family cytokine)
- LRP6 (LDL receptor related protein 6)
- LRRC20 (leucine rich repeat containing 20)
- LSM4 (LSM4 homolog, U6 small nuclear RNA and mRNA degradation associated)
- LZTS3 (leucine zipper tumor suppressor family member 3)
- MAFF (MAF bZIP transcription factor F)
- MST1 (macrophage stimulating 1)
- NF1 (neurofibromin 1)
- NR2F1 (nuclear receptor subfamily 2 group F member 1)
- NR4A1 (nuclear receptor subfamily 4 group A member 1)
- OASL (2'-5'-oligoadenylate synthetase like)
- ODAD2 (outer dynein arm docking complex subunit 2)
- OGA (O-GlcNAcase)
- PAFAH2 (platelet activating factor acetylhydrolase 2)
- PHC1 (polyhomeotic homolog 1)
- PHLDA1 (pleckstrin homology like domain family A member 1)
- PIAS4 (protein inhibitor of activated STAT 4)
- PIK3R3 (phosphoinositide-3-kinase regulatory subunit 3)
- PLA2G4C (phospholipase A2 group IVC)
- PLAUR (plasminogen activator, urokinase receptor)
- PMAIP1 (phorbol-12-myristate-13-acetate-induced protein 1)
- PPP1R15A (protein phosphatase 1 regulatory subunit 15A)
- PRLR (prolactin receptor)
- RANBP1 (RAN binding protein 1)
- RCAN1 (regulator of calcineurin 1)
- REC8 (REC8 meiotic cohesin complex component)
- REEP1 (receptor accessory protein 1)
- RIGI (RNA sensor RIG-I)
- RNF19B (ring finger protein 19B)
- RNF2 (ring finger protein 2)
- RPL10 (ribosomal protein L10)
- RPL35A (ribosomal protein L35a)
- SCHIP1 (schwannomin interacting protein 1)
- SERPINA3 (serpin family A member 3)
- SLC7A11 (solute carrier family 7 member 11)
- SMPD1 (sphingomyelin phosphodiesterase 1)
- SORBS3 (sorbin and SH3 domain containing 3)
- SOS2 (SOS Ras/Rho guanine nucleotide exchange factor 2)
- STARD5 (StAR related lipid transfer domain containing 5)
- STON1 (stonin 1)
- TAOK1 (TAO kinase 1)
- TICAM1 (TIR domain containing adaptor molecule 1)
- TNFAIP3 (TNF alpha induced protein 3)
- TNFRSF10B (TNF receptor superfamily member 10b)
- TSPAN31 (tetraspanin 31)
- ULBP2 (UL16 binding protein 2)
- VEGFA (vascular endothelial growth factor A)
- WDR62 (WD repeat domain 62)
- WIZ (WIZ zinc finger)
- ZBTB48 (zinc finger and BTB domain containing 48)
- ZNF750 (zinc finger protein 750)

Decreased expression (95):
ABHD3 ACTN4 ADCY3 AKTIP ALDH1A3 ANKFY1 ARHGEF3 BBS10 BCAS4 C14orf132 C1orf115 CENPC CHN1 COL9A2 CUEDC1 DNA2 DNM1 EFHD1 ENTPD6 FAM169A FBXO3 FBXO46 FLVCR2 FOXRED2 GALNT11
GMPPA GNPDA1 H2AC14 H2AJ HOXC6 IGFLR1 IP6K1 JRKL LGR4 LINC00115 LMCD1 LMNB1 LYPD1 LYPD3 MAP9 MAPKAPK5 MAPKBP1 METTL2B MICU1 MMACHC MRM1 MRPL52 MSMO1 NAA50 NDUFAF7
NEO1 NHEJ1 NPY1R NT5C NXN OCEL1 OSGEPL1 PAQR3 PKIA PLGRKT POLR2J2 PPIP5K2 PRICKLE3 PTER PTK6 RBM15B RBM41 RBM42 RCOR3 RHOBTB1 RINT1 RNF123 RUFY2 SCML1 SEC22A
SHARPIN SLC25A28 SLC6A14 SMPDL3A SOX3 TEDC2 TEFM TESK2 THEM6 TIMP2 TLN1 TMEM38B TMEM39B TRAF5 TRMT2A TSPYL5 WLS ZC3H3 ZNF329 ZNF813
